Gene set: Snhg12 Vein Ros Conditions GSE138219 1
Species: Homo sapiens
Database: Enrichr library RNAseq Automatic GEO Signatures Human
Study: GSE138219
Set type: genes differentially expressed between conditions of a GEO RNA-seq study

Up-regulated or higher (250):
PLCXD1, BRD2, FLNC, MTHFD2, TOMM34, SAT1, ODC1, FERMT1, SOCS3, TIMP1, SESN2, CYB5D1, PTGER4, IQCE, DDX21, RIN1, FAS, TNFAIP3, ZNF354A, TWNK, ADAMTS1, YDJC, DUSP14, KLHL21, PSD3,
PDS5A, MPZL2, ZNF584, TRMT6, ARRDC4, IDH3A, MDM2, RPS6KA1, PTPN22, PPP6R1, PIK3R1, OAS3, DDIT3, RSPO3, SLC3A2, TRIM14, ATP11A, GTPBP4, CHST2, SRRT, LTV1, BCL6, SRC, EFNB1, MRTO4,
SERPINB2, HSPA4L, IFRD1, SACK1G, NOL6, RUVBL1, OSBPL6, SLC7A5, AP3M2, ITPRIP, GEM, STEAP3, PCDH7, TAF9, ENTR1, RGS4, NABP1, TRBC2, HSPA9, MFSD2A, SYT11, LAMC2, NOP14, MAPKBP1, RAC2,
RUSC2, EPHB6, CEBPG, LRRFIP2, KCNJ2, ACSL3, CMB9-22P13.1, EZR, SAMHD1, EMP3, HSPH1, ATP13A3, PSMD2, ME2, DHX37, CGGBP1, PRKDC, NCR3LG1, MYH16, VARS2, EFHD2, SHOC2, RRS1, USP36, DUSP1,
PSTPIP2, SLC25A39, SEPTIN7, MAPK8IP3, SLC22A5, PAK1IP1, GRAMD1B, TNS3, FAM110A, SEC14L2, AMPD2, DSEL, TSR1, TMEM156, PRMT5, NR2F1, SLC25A22, CCNA1, SPAG1, EIF3B, RNF144B, URB1, SH2D5, HK2, TMEM171,
RPSAP52, NEMP1, DNAAF5, SYNPO, FOSL1, PIP4K2C, VARS1, AP1M1, ZNF185, PRPF4, FOXK1, THBD, PLAT, G0S2, HMOX1, ADAMTS4, TAP1, CDC42EP4, URI1, SHISA2, RASSF8, BCL9L, HBEGF, POLR3A, KITLG,
TRIB1, PPP1R15A, RRP1B, NOP2, CAMK2D, SLC7A1, SMOX, GIT1, CHST3, C8orf33, REXO4, BAIAP2L1, SLC9A1, PER2, SBF1, CH507-42P11.8, MAP9, FOSL2, ZNF655, EBNA1BP2, SMIM11, STC1, CDR2L, ADISSP, TMEM158,
PDE10A, PER1, ALKBH5, KRT19, FAM27E3, NSUN5, RDH10, ELL2, SCRIB, AC255361.1, SLX4, NCDN, CLMP, MYBBP1A, HMGXB3, WDR75, CERS2, CHRNA10, SF3A1, TFRC, GSDMC, NTS, SEMA7A, GAL, PRRC2A,
SPRY4, CDC42EP2, NSUN2, SRXN1, IL33R, TEAD4, PPP2R3A, IL7R, TMCC3, RAB11FIP1, PLEK2, BYSL, TACC2, SERPIND1, NFKB1, MAPKAPK3, NOS3, TENT5A, ETS2, PPAN, HPSE, HLA-V, ALKBH8, WDR77, POLH,
ADAMTS5, SDC1, GPATCH4, TIMM44, DUSP5, TBC1D2, MIEF1, AKAP9, WDR3, ARHGAP21, PNP, RHOF, PLAUR, NR3C1, ZFP41, TRMT61A, SRGAP1, LATS2, GPRC5A, TRIB3, STOM, RNF167, CDCP1, AOX1, DHX34

Down-regulated or lower (250):
ACER3, ACO1, ACSF2, ADAM10, ADAM9, ADAMTS18, ADD3, AFG2A, ALDH1A1, APBB2, APH1B, APLN, APP, AR, ARHGAP12, ARHGAP31, ARHGAP4, ART4, ATE1, ATF6, B3GLCT, BBIP1, BLTP1, BMP4, BMP6,
BMX, BRAF, CAB39L, CAD, CADPS2, CALCRL, CALD1, CALU, CAPN2, CAVIN2, CCDC88A, CDC42BPA, CDH5, CDK14, CFAP54, CFH, CIRBP, CLCN3, CLEC14A, CMSS1, CNOT6L, COL4A1, COL4A2, COL4A5, COL5A2,
COL8A1, COLEC12, COMMD1, CRACD, CRIM1, CSNK1G3, CTHRC1, CTNND1, DDAH1, DECR1, DERA, DKK3, DLC1, DNAJB4, DOCK4, EDN1, EFEMP1, EFNA5, EIF3E, ELAPOR2, EMCN, ERMP1, ETFA, EXOC1, EXOC4,
EXOC6, FAM114A1, FAM168A, FAR2, FKBP7, FLI1, FLRT2, FMNL2, FNDC3B, FOXN3, FTL, GALNT1, GALNT10, GBP2, GIMAP2, GIMAP4, GIMAP8, GIPC2, GLCE, GNS, GORASP2, GPAT4, GYS1, H6PD, HEATR1,
HEG1, HEXB, HHIP, HP1BP3, HSPG2, HTRA1, IFT88, IL13RA1, INTS13, ITFG1, ITGA3, ITGA5, ITGAV, ITGB1, ITGB5, ITPR2, KLHL13, KLHL2, KLHL4, KLHL6, LAMB1, LDB2, LIPG, LPCAT2, LPP,
LRBA, LRIG1, LRRC17, LRRC28, LTBP1, LTBP2, LY75-CD302, MAGED2, MAML2, MAN1A2, MAN2A1, MAP2K6, MGP, MKLN1, MMP2, MMRN1, MTHFD1L, MTUS1, NBAS, NCOA2, NEGR1, NID2, NIPSNAP1, NLRP1, NPTN,
NRP1, NRP2, NTN4, NUP133, P4HA3, PAM, PARD3, PBXIP1, PCMTD1, PDGFB, PDIA4, PELI2, PGM2L1, PIGK, PIR, PLA2R1, PLD1, PLD3, PLSCR4, POT1, PRCP, PREX2, PRSS23, PTGR1, PTGS1,
PTPRB, PTPRE, PTPRG, PTPRM, QTMAN, RABEP1, RABGAP1, RALA, RALB, RALGAPA2, RASA2, RBMS3, RHOB, RP11-322E11.6, RP11-382A20.3, RPS6KA3, RSU1, SAMD4A, SBF2, SCRN1, SEL1L3, SELENBP1, SERPINE1, SLC2A13, SLC35A1,
SLC35A3, SLC35F5, SLIT2, SMAD2, SMARCA1, SND1, SPATA18, SPNS2, SRBD1, SRP9, SRPX2, ST6GAL1, STN1, STX2, SUCLG2, SULF1, SULF2, SUMF1, SUN2, SUSD5, SYNJ2BP, TFPI, TGFBR2, THBS1, THSD4,
THSD7A, TK2, TMCC1, TNFSF15, TNFSF18, TSEN15, TSPAN15, TTC28, TTC3, TXNDC5, TXNRD1, UBE2E1, UBE2E3, UBE2Q2, UNC13B, VSIG10, VWF, WASHC4, XPO6, XXYLT1, YPEL2, ZNF277, ZNF521, ZNF611, ZXDC
